Organism: Homo sapiens
Source: Harmonizome dataset Tahoe Therapeutics Tahoe 100M Perturbation Atlas
Set type: drug perturbation
Association: gene-drug perturbation associations by differential expression of gene following drug perturbation
Measurement: gene expression by RNA-seq

Increased expression (100):
HSPA5, GBE1, NPM1, TXNRD1, NAV2, MYH9, EEF1A1, CD44, ABL2, HIVEP2, HSPA8, HSP90B1, FLNA, ASAP1, HSP90AB1, HNRNPA2B1, ANKRD1, ELL2, MSN, ATP13A3, AFDN, EMP1, TPM3, DDX5, IGFN1,
PLEC, AHNAK, RASAL2, ICAM1, MDGA2, NEDD4L, FAM219A, DNAJC5, CEP128, HSP90AA1, DOCK5, EIF4G2, UBR4, PEAK1, DCBLD2, LRRTM4, PCBP3, PSME4, PLOD2, HOOK2, XRCC6, CORO1C, RANGAP1, EIF4G1, MCL1,
TLN1, EXT1, EPG5, ATXN1, SPTAN1, OSBPL8, EIF4A2, CENPF, ATF6, DIAPH1, RPL3, ANLN, INTS6, HNRNPH1, HIPK1, STK4, CRIM1, NCOA3, SEL1L, RAPGEF6, CD55, SPIRE1, CTNNA1, SETX, AKAP13,
KIF1B, NIBAN2, NR3C1, UGGT2, SFPQ, LAMP2, ZNF800, BRIP1, ABTB2, BCKDHB, ASPM, AMOTL1, RPS6KA2, RCC1, RASA2, ITGB1, FRYL, STARD13, GMDS, ASAP2, NAV1, HNRNPA1, ETS1, CTNNBL1, USP9X

Decreased expression (100):
VIM FN1 LSAMP NRG3 IMMP2L FNDC3B NLGN1 GAPDH PABPC1 CHST11 FRMD4A FHIT SERPINE2 SPARC SERPINA3 VDAC1 MSI2 RPL35A FTL TMSB10 CADM1 IGF2BP2 SLC39A11 PTMA GOLGA4
SREBF2 FMNL2 PMEL PHLDA1 TNNC1 MAML3 ZBTB20 INPP5F KPNB1 KDM5B MT2A LDHA IGFBP3 RPS6 TBL1XR1 RBPJ LINGO2 RBMS3 IL1RAP SBF2 AKT3 RAB7A SETD5 HMGA1 PPFIBP1
CNKSR3 ERO1A RPS3 JMJD1C NUCKS1 APOD KCNQ5 LITAF MARCKS PRAME IFI16 NF1 MT1X EHBP1 RPLP1 WDR45B ZMYND8 CNIH3 DDX17 SLC25A36 SMARCC1 SQSTM1 CBX3 HIBADH IGF1R
FRMD5 LOC112694756 RAD51B LEF1 TAX1BP1 RPL34 WSB1 TPI1 DOCK7 RNF145 PTPN12 MAML2 ARHGEF11 HILPDA ZCCHC7 BMPR2 RNF19A S100A6 ACTG1 BCAS3 MEF2A ANKRD28 PNISR DLGAP1 CDK6

Gene set: S-Adenosyl-L-methionine (disulfate tosylate)_SK-MEL-2
S-Adenosyl-L-methionine (disulfate tosylate) perturbation in SK-MEL-2 cell line (Tahoe Therapeutics)
